LJP009 HA1E 24H-sunitinib-0.37
Homo sapiens, Enrichr library LINCS L1000 Chem Pert

Set type: genes differentially expressed after treatment with a drug or compound
Resource: https://clue.io/

Up-regulated or higher (48):
- A2M (alpha-2-macroglobulin)
- BTN3A2 (butyrophilin subfamily 3 member A2)
- CAST (calpastatin)
- CAV2 (caveolin 2)
- CHN1 (chimerin 1)
- CLCA4 (chloride channel accessory 4)
- CLGN (calmegin)
- COCH (cochlin)
- CXCL13 (C-X-C motif chemokine ligand 13)
- CYP4B1 (cytochrome P450 family 4 subfamily B member 1)
- ERAP2 (endoplasmic reticulum aminopeptidase 2)
- FGFR2 (fibroblast growth factor receptor 2)
- GPM6B (glycoprotein M6B)
- GREM1 (gremlin 1, DAN family BMP antagonist)
- H2AC6 (H2A clustered histone 6)
- H2BC12 (H2B clustered histone 12)
- H2BC12L (H2B clustered histone 12 like)
- H2BC5 (H2B clustered histone 5)
- H2BC6 (H2B clustered histone 6)
- H2BC7 (H2B clustered histone 7)
- H2BC8 (H2B clustered histone 8)
- HSP90AB1 (heat shock protein 90 alpha family class B member 1)
- IL1RN (interleukin 1 receptor antagonist)
- INHBB (inhibin subunit beta B)
- LAMP1 (lysosome associated membrane protein 1)
- LIMCH1 (LIM and calponin homology domains 1)
- MAL (mal, T cell differentiation protein (MAL blood group))
- MME (membrane metalloendopeptidase)
- MTSS1 (MTSS I-BAR domain containing 1)
- PLAAT3 (phospholipase A and acyltransferase 3)
- POLG2 (DNA polymerase gamma 2, accessory subunit)
- PRKAG2 (protein kinase AMP-activated non-catalytic subunit gamma 2)
- PTEN (phosphatase and tensin homolog)
- PTP4A2 (protein tyrosine phosphatase 4A2)
- RARRES1 (retinoic acid receptor responder 1)
- SERPINB1 (serpin family B member 1)
- SERPINF1 (serpin family F member 1)
- SRGN (serglycin)
- STK39 (serine/threonine kinase 39)
- TBC1D31 (TBC1 domain family member 31)
- TMEM47 (transmembrane protein 47)
- TOX3 (TOX high mobility group box family member 3)
- TUBB2A (tubulin beta 2A class IIa)
- TUSC3 (tumor suppressor candidate 3)
- VDAC1 (voltage dependent anion channel 1)
- WSB2 (WD repeat and SOCS box containing 2)
- ZFAND5 (zinc finger AN1-type containing 5)
- ZNF91 (zinc finger protein 91)

Down-regulated or lower (45):
- RNASE4 (ribonuclease A family member 4)
- HMGCS1 (3-hydroxy-3-methylglutaryl-CoA synthase 1)
- LIPG (lipase G, endothelial type)
- EPHA4 (EPH receptor A4)
- MN1 (MN1 proto-oncogene, transcriptional regulator)
- DMD (dystrophin)
- TFF1 (trefoil factor 1)
- CADM1 (cell adhesion molecule 1)
- PDGFC (platelet derived growth factor C)
- CST3 (cystatin C)
- PRELP (proline and arginine rich end leucine rich repeat protein)
- SLC2A6 (solute carrier family 2 member 6)
- DAPK1 (death associated protein kinase 1)
- DOK5 (docking protein 5)
- IGFBP5 (insulin like growth factor binding protein 5)
- MYBPC1 (myosin binding protein C1)
- ETNK1 (ethanolamine kinase 1)
- NR1H2 (nuclear receptor subfamily 1 group H member 2)
- C2CD5 (C2 calcium dependent domain containing 5)
- FXYD3 (FXYD domain containing ion transport regulator 3)
- LDLR (low density lipoprotein receptor)
- AKAP7 (A-kinase anchoring protein 7)
- TNNC1 (troponin C1, slow skeletal and cardiac type)
- GATA6 (GATA binding protein 6)
- INSIG1 (insulin induced gene 1)
- AKR1C1 (aldo-keto reductase family 1 member C1)
- SERPINE2 (serpin family E member 2)
- SERPINA1 (serpin family A member 1)
- NREP (neuronal regeneration related protein)
- ENO2 (enolase 2)
- PTGIS (prostaglandin I2 synthase)
- DPYSL3 (dihydropyrimidinase like 3)
- LAMP5 (lysosome associated membrane protein 5)
- CORO1A (coronin 1A)
- HEG1 (heart development protein with EGF like domains 1)
- F3 (coagulation factor III, tissue factor)
- FRZB (frizzled related protein)
- EDN1 (endothelin 1)
- IFRD2 (interferon related developmental regulator 2)
- MAF (MAF bZIP transcription factor)
- PACSIN3 (protein kinase C and casein kinase substrate in neurons 3)
- C7 (complement C7)
- MEIS1 (Meis homeobox 1)
- H1-0 (H1.0 linker histone)
- UBE2A (ubiquitin conjugating enzyme E2 A)
